# LJP005 MCF10A 3H-withaferin-a-3.33

Organism: Homo sapiens
Source: Enrichr library LINCS L1000 Chem Pert
Set type: genes differentially expressed after treatment with a drug or compound
Resource: https://clue.io/

Up-regulated or higher (66):
DDIT3, FOXC1, MPO, SPATS2L, GPM6B, ATF3, BAG3, RPL39L, ZFP36, CLDN10, CXCL8, GUSBP11, SLC31A1, ME1, XBP1, SLC2A3, H1-2, H2BC12, TMEM47, AKR1C2, CD99, CD69, IGL, IGHD, SQSTM1,
BAMBI, TFAP2B, MSX1, DNAJB1, HSPB1, DDX3Y, WNT5A, JUN, HSPA4L, PPP1R15A, RGS2, HSPA8, IGLJ3, GCLM, GATA3, SEC24A, HMOX1, HSPH1, EGR1, H2BC12L, PMAIP1, HSPA6, IGKV1-5, STIMATE, GABPB1,
KRT19, DNAJA1, DUSP2, IGKV3-20, PIR, INSIG1, CHAC1, NQO1, CRISP3, HSPA1A, HERPUD1, PIAS2, CP, TXNRD1, GPATCH8, LTF

Down-regulated or lower (56):
ADIPOQ, ADRB2, AHNAK2, AKAP1, ALOX15B, APOLD1, AQP3, AREG, CA12, CAV1, CCND2, CD93, CEACAM5, CELF2, CLTB, COG2, CPE, CSNK1E, CXADR, CXCL14, DARS1, DDX21, DPYSL3, DUSP4, DUSP6,
EREG, ETS2, FHL1, GADD45A, GPX3, GUCY1A1, HOXA10, HOXA5, IER3, IGFBP5, IGFBP7, IL33, IRS1, LGALS1, MYC, MYOF, NEBL, NFIL3, NFKBIA, NOP16, PHLDA1, PLA2G2A, PNMA2, POSTN, PTGIS,
RGS5, RNF43, RRS1, SCNN1A, SPARCL1, TACC2
